ZNF414
Homo sapiens, CM4AI KOLF21J CRISPRi Gene Perturbation Atlas, Harmonizome

Up-regulated genes (255):
ABCG5, ABCG8, ADAM21, ADGB, ADGRG1, AFAP1, AKIRIN2, AKNA, AMBP, ANKRD62, APOBEC3H, ASB13, B4GALNT1, BAAT, BAHCC1, BARX2, BIRC7, BMPR1B, BRINP1, BRSK1, BSND, BTNL3, C13orf46, C1orf35, C20orf144,
C3orf22, C5orf46, C7, C8orf74, C8orf89, CAMK2B, CBX6, CCDC177, CD274, CD300LF, CD52, CD79A, CFAP44, CHM, CHRNA4, CHTF8, CHUK, CIDEA, CIMIP3, CIMIP4, CPOX, CRHBP, CYGB, CYP2D6, CYP4A22,
DACH1, DBNL, DBX1, DCST1, DCTPP1, DERPC, DMAP1, DNASE1L2, DPYS, DRD5, EDN1, EFCAB12, EPPIN, ERFL, ERICH6B, EXOSC10, EXOSC6, EZHIP, FAM194C, FAM240B, FCAR, FCGR3B, FEN1, FFAR4, FLNC,
FNIP1, FOXE3, FOXN4, FUT6, GBP3, GDA, GNG13, GOLGA6A, GOLGA8A, GOLIM4, GOLPH3, GPHB5, GPR150, GPR50, GREM1, GRIN1, H2AC1, H2BK1, HAMP, HMGA1, HSF4, HYAL4, IGFL4, IL17REL, IL5,
IL6, IRAK2, IRS2, IRX4, KL, KLK11, KLK15, KLK6, KREMEN1, LAIR1, LCN12, LGALS14, LGSN, LHFPL6, LMNA, LMOD3, LPCAT3, LRRC14, LRRC52, LRRIQ4, LRRK2, LURAP1L, LY96, MAD2L2, MC5R,
MCCD1, MCU, MDFIC2, MESP1, MILR1, MIS12, MS4A4E, MTMR6, MUC17, MUC6, MXRA5, MYADML2, MYO1G, MYOM3, NAPSA, NEDD4L, NGB, NIPBL, NKX6-1, NPAS3, NPC1L1, NTSR2, NWD2, ODAPH, OR3A1,
OR4D9, OR51B5, OVCH2, P2RX6, PAX4, PAX6, PCDH19, PCDHB1, PCDHB6, PDCD1LG2, PDE6C, PGA4, PGAM4, PGC, PGM1, PHOX2A, PIWIL1, PNOC, PPP4C, PRKCH, PROX2, PRPF38A, PRPH, PRR14L, PRRT4,
PRSS55, PSMD2, QARS1, RAB5IF, RAPGEF3, RD3, REP15, RGS4, RHCG, RMI1, RPL4, RRP36, RTP3, SAA2, SAPCD1, SCN3B, SCNN1A, SCNN1B, SCRT1, SDSL, SELP, SEPTIN14, SERPINB8, SERTM1, SFTA2,
SH3RF3, SHISA7, SIGLEC1, SIM2, SIRPD, SLC23A1, SLC4A1, SLC6A20, SLC9A3, SPAAR, SPHKAP, SPINK4, SPOCK2, STRA6, SYNE3, TAS2R8, TBC1D28, TBX1, TCEAL1, TDRD9, TEKTL1, TEX55, TFRC, TGFB3, TGM2,
TMEM144, TMEM238L, TMEM275, TNFRSF11A, TNRC6A, TPBGL, TRAPPC14, TRIL, TRIM15, TRIP4, TRPC3, TRPM6, TSFM, TSPAN10, UCK1, ULBP1, UTS2R, VN1R2, VSIG8, WRNIP1, WT1, XDH, ZC2HC1B, ZC3H11B, ZMYND15,
ZNF266, ZNF441, ZNF600, ZNF777, ZNF843
